Organism: Homo sapiens
Source: Harmonizome dataset LINCS L1000 CMAP Chemical Perturbation Consensus Signatures
Set type: small molecule perturbation
Association: gene-small molecule associations by differential expression of gene following small molecule perturbation
Measurement: gene expression by L1000 assay

Increased expression (230):
FSTL1, CRNN, PMEL, NXN, TMPRSS15, ARMH3, PDX1, RNF5, TNIP1, ITPK1, JMJD4, CSTPP1, RPL3L, GDPD5, C3orf18, COTL1, DNAJB2, MOK, DENND2B, HK1, MYH6, URB1, ST3GAL5, PCGF2, TBC1D16,
NELFE, GNAT1, CLUH, HOOK2, PSEN2, COX15, GATD3, TAF10, LHX5, ADGRE5, SLC25A1, FAM110D, ZIC1, PLEKHF1, NPHS1, NUDT4, TEX261, SMUG1, PIGQ, FAAP100, POMT1, SGSH, NLGN3, KRT4, FASTKD4,
OGFOD2, FADS1, CD151, AMD1, GAS2L1, HTT, GYG2, PPM1G, KIF3C, SYDE1, AKR1B1, NFKBIE, NPAS1, TRAF3, DTNA, BACE2, DHRS11, CACNA1G, RNF8, ITGB2, UBXN1, CREB5, PITPNC1, PRKX, CCL17,
PDE9A, CASKIN2, ZDHHC18, CARD9, SLC7A10, BCKDK, MAPK4, TRIM17, FABP5, PFN1, CDA, PIP4K2B, COPZ1, TAX1BP3, UBE2L6, VCX2, PRDX2, RUVBL2, AGAP2, DBNDD1, PORCN, ROBO3, FAM174B, PLEKHA4, PSMB9,
RHOF, IL32, TXN2, FBXL8, LETM1, HDAC4, AURKAIP1, SLC19A1, LITAF, PCDHB11, SORBS3, CCKBR, SLC13A2, RNF126P1, PITPNA, NECAB3, PHB2, TRIOBP, SLC25A11, CFAP410, EFNB3, SNTG2, NRTN, AXL, NMRK2,
PNKP, WWOX, TNFSF12, ENDOG, RITA1, RNPEPL1, RIN1, TMEM184B, TPI1, LMX1B, PRKN, SCAMP3, ASMT, RTL8C, SOX10, EIF2B4, CTSZ, DUS1L, NF2, MXRA8, WSCD1, ZZEF1, REEP2, P3H4, ST8SIA5,
PDLIM4, MPV17, MYL9, INO80B, SOBP, CTRC, UBTD1, EXOSC4, NAA40, CA14, CHMP6, DENND2A, LAMA1, GCAT, MCCC2, OTUD7B, WNT6, DECR2, GDF11, EHBP1, BABAM2, FGD1, GPR32, TMEM121, GRSF1,
TCF15, CORO2B, VEGFB, DCTN2, PCDHB3, TWNK, NKAIN1, RRAS, NFKBIA, TCEA2, DHX57, PSME3IP1, CCDC92, SHROOM2, EMP3, YIF1A, NCOA1, KDELR3, HYAL2, CAMKMT, ALMS1, DESI1, GTF3C2, ZNF324B, FN3K,
MYOZ1, RRP1, PYGM, GIP, MTCH1, CACNA1S, TTLL12, GRAP2, FJX1, LZTR1, GPX3, IMPDH2, GPD1L, PPM1E, SPHK2, SLC25A13, HYDIN, SCO2, NKX2-8, NCK2, LSS, VARS1, GALE, PACSIN3, APC2,
CD7, PTCD1, TSPYL4, OLFML3, SALL2

Decreased expression (247):
CLASRP, LAMA3, INPP5B, CYP1A2, LRRC37A3, ZNF701, GPX2, GABPB1, FPGT, ADAMTS6, MTO1, THAP1, TMPO, PROZ, BCL6, SEMA6D, BDH1, LRP12, ALPK1, HTR2A, PTK2B, PTGS2, RBM5, DERL1, FGF7,
CLEC1B, NPIPB3, REST, RPS16, FERMT1, MMP19, N4BP2L1, FOXN2, ARK2N, C1orf174, ZNF227, CD82, PPIG, RANBP9, CHST4, TAAR5, PROX1, TDO2, HSD17B2, ZNF136, NAPG, BNIP2, RAB14, CHTOP, CDH11,
LAX1, ENY2, SLC35A5, TM2D1, AP1G1, ZNF224, SLCO1A2, STARD5, FIP1L1, NFYB, ITGA9, CLEC11A, ZNF44, SLC38A2, CRLF3, ARMCX5, SLCO1B3, RNF139, STXBP5L, GCKR, BCL2L14, MAGOH, CEPT1, MAP3K5, CFLAR,
MAN1A1, SMG1, KCNA1, ZNF611, HTR1E, MAPK8, CACNB4, ZNF226, ZBTB14, ITIH4, KIFBP, ANKRA2, MYB, ACTR10, ZNF665, VEZT, AKAP17A, SMNDC1, ZNF264, NCOA3, TWSG1, SLC30A1, UBE2W, AK4, IL17RA,
C7, MARCHF5, KLHL27, IL18, RAB3GAP1, ZNF273, DLG1, GTF2H3, FUBP1, DAPP1, PPP1R12B, PRRC1, OR2C1, EIF1B, WASHC5, LGI2, GRIN2C, ALDH3B2, PRR11, TRH, COIL, SS18, AOX1, RAB33A, MFSD11,
POM121L9P, ARHGEF38, CLK4, DEPDC1, TRIM66, N4BP2L2, SMC2, PON3, PTBP3, CCNL2, PEX12, EFR3B, SUGP2, CHD2, SLC28A3, SYPL1, CSGALNACT2, ZNF23, GPR75, KAT6A, CSHL1, THG1L, SYK, PCGF3, CLEC4E,
TMEM47, EPS8L3, CDH17, RCBTB1, GRIN2A, NIPBL, CACNB2, RHBG, SYF2, HP, TBXT, CCL15, HGF, CNOT8, UGT2B15, ZNF721, YTHDF2, VSNL1, ARSJ, DNAJC7, VPS4B, ELF1, UFL1, ROCK1, PIGC,
TSHB, DLGAP2, COPB1, MBL2, F5, OR1E1, CCKAR, NEAT1, MEG3, NTSR2, ZNF770, PDPR, LAIR1, PTGFR, CCNG2, BAIAP2L2, LECT2, ENC1, GLS2, CDC5L, SLC17A7, MN1, FCHSD2, UBQLN4, RBM41,
TAF5L, CLEC4M, KIF5A, RTCA, GAD2, KCND3, SHB, CNOT4, ADTRP, ABCA12, NOX1, TCAF1, PCDHGB6, SERINC1, MED23, SERPINB7, GNPDA1, SVEP1, ARL2BP, FBXO38, ZNF816, MAX, RAB11FIP2, FLCN, RPS7,
ZPBP, SELENOF, ANKRD12, TM4SF4, C6, CSNK1G1, FBXW7, FGG, TMEM33, RNF146, MASP2, MMP12, ATXN3, RNF39, UTY, SEC62, FAABTP, HABP2, CCDC177, SCGB1D1, CTAGE1, DSCR4

Gene list: BRD-K83586473
